Gene list: LJP006 HCC515 24H-palbociclib-10
Species: Homo sapiens
Database: Enrichr library LINCS L1000 Chem Pert
Set type: genes differentially expressed after treatment with a drug or compound
Resource: https://clue.io/

Up-regulated or higher (78):
- ABCG1 (ATP binding cassette subfamily G member 1)
- ALDH3A2 (aldehyde dehydrogenase 3 family member A2)
- AMACR (alpha-methylacyl-CoA racemase)
- AOX1 (aldehyde oxidase 1)
- AQP1 (aquaporin 1 (Colton blood group))
- ATM (ATM serine/threonine kinase)
- B4GALT5 (beta-1,4-galactosyltransferase 5)
- BHLHE41 (basic helix-loop-helix family member e41)
- BNIP3L (BCL2 interacting protein 3 like)
- BPIFA1 (BPI fold containing family A member 1)
- CEACAM5 (CEA cell adhesion molecule 5)
- CFB (complement factor B)
- CFD (complement factor D)
- CPD (carboxypeptidase D)
- CX3CR1 (C-X3-C motif chemokine receptor 1)
- CYB5A (cytochrome b5 type A)
- DEFB1 (defensin beta 1)
- DHCR24 (24-dehydrocholesterol reductase)
- DUSP10 (dual specificity phosphatase 10)
- ENDOD1 (endonuclease domain containing 1)
- ERAP1 (endoplasmic reticulum aminopeptidase 1)
- EYA1 (EYA transcriptional coactivator and phosphatase 1)
- FABP4 (fatty acid binding protein 4)
- GPC4 (glypican 4)
- H2AC6 (H2A clustered histone 6)
- H2BC5 (H2B clustered histone 5)
- IFI27 (interferon alpha inducible protein 27)
- IFI44 (interferon induced protein 44)
- IFI44L (interferon induced protein 44 like)
- IFI6 (interferon alpha inducible protein 6)
- IFIT1 (interferon induced protein with tetratricopeptide repeats 1)
- IFITM1 (interferon induced transmembrane protein 1)
- IGHM (immunoglobulin heavy constant mu)
- IGKV1-5 (immunoglobulin kappa variable 1-5)
- IGKV4-1 (immunoglobulin kappa variable 4-1)
- IRF7 (interferon regulatory factor 7)
- ISG15 (ISG15 ubiquitin like modifier)
- KLF2 (KLF transcription factor 2)
- KRT81 (keratin 81)
- LCN2 (lipocalin 2)
- LXN (latexin)
- MAF (MAF bZIP transcription factor)
- MAGEA3 (MAGE family member A3)
- MAGEA6 (MAGE family member A6)
- MAOA (monoamine oxidase A)
- MSMB (microseminoprotein beta)
- MTSS1 (MTSS I-BAR domain containing 1)
- MX2 (MX dynamin like GTPase 2)
- MYLIP (myosin regulatory light chain interacting protein)
- NEBL (nebulette)
- NPIPB3 (nuclear pore complex interacting protein family member B3)
- OAS1 (2'-5'-oligoadenylate synthetase 1)
- OAS2 (2'-5'-oligoadenylate synthetase 2)
- PDGFD (platelet derived growth factor D)
- PDZK1IP1 (PDZK1 interacting protein 1)
- PPARG (peroxisome proliferator activated receptor gamma)
- PPFIBP1 (PPFIB scaffold protein 1)
- PTGIS (prostaglandin I2 synthase)
- PTPRM (protein tyrosine phosphatase receptor type M)
- RARRES1 (retinoic acid receptor responder 1)
- S100P (S100 calcium binding protein P)
- SEC31A (SEC31 homolog A, COPII component)
- SEL1L3 (SEL1L family member 3)
- SERINC3 (serine incorporator 3)
- SLC12A2 (solute carrier family 12 member 2)
- SLC1A1 (solute carrier family 1 member 1)
- SNAI2 (snail family transcriptional repressor 2)
- SPATA20 (spermatogenesis associated 20)
- SSPN (sarcospan)
- TBPL1 (TATA-box binding protein like 1)
- TM4SF1 (transmembrane 4 L six family member 1)
- TSC22D3 (TSC22 domain family member 3)
- TSPAN1 (tetraspanin 1)
- VLDLR (very low density lipoprotein receptor)
- WFDC2 (WAP four-disulfide core domain 2)
- XAF1 (XIAP associated factor 1)
- XIST (X inactive specific transcript)
- ZNF91 (zinc finger protein 91)

Down-regulated or lower (146):
USP1 NCAPH GTSE1 RFC2 GGH RACGAP1 ANP32E EFEMP1 GINS1 KPNA2 KIF4A CENPU CDKN3 CENPN NEIL3 MCM10 RFC4 LUM MYBL1 TIAM1 WEE1 ATAD2 FOXM1 EXO1 SPC25
RFC5 MCM4 KIF15 OLFM1 RRM1 MCM2 NEMP1 MCM6 MCM3 SPAG5 LIG1 KIF20A KIF23 CCNE2 RFC3 RAD51AP1 CD24 CENPA BUB1B TACC3 TIMELESS ASF1B TOP2A LMNB1 MKI67
CDC25B TMEM97 CCNF PCLAF CDK1 DBF4 NCAPG2 PCNA HMGB2 TMSB15A TK1 CDT1 CDC6 MCM7 TRIB3 TROAP WNT5A FANCI NUSAP1 HMMR NDC80 DHFR TPX2 SMC2 TYMS
RRM2 FEN1 TMPO NEK2 POLD2 CDC20 ORC6 CENPF PRC1 STMN1 NUDT1 DTL FBXO5 AURKB DNAJC9 TNC PTTG1 PSRC1 DLGAP5 PLK4 CDCA4 CDC25A TTK SUV39H1 BUB1
PRIM1 CDCA8 EZH2 CEP55 CCNB2 CDCA3 SHCBP1 DEPDC1 HELLS KIF14 ESPL1 APOBEC3B ZWINT H2AX TMEM106C TRIP13 NASP ASPM AURKA SMC4 VRK1 STIL PBK GPNMB CENPE
KIF11 CKS1B PLK1 POLE2 RNASEH2A MCM5 ECT2 OIP5 MAD2L1 GINS2 BIRC5 KIF18B SERPINA1 MYBL2 BRCA1 UBE2S YKT6 CCNA2 TRMT5 HJURP NCAPG
